Organism: Homo sapiens
Source: Harmonizome dataset LINCS L1000 CMAP CRISPR Knockout Consensus Signatures
Set type: gene perturbation
Association: gene-gene associations by differential expression of gene A following perturbation of gene B
Measurement: gene expression by L1000 assay

Increased expression (249):
LEF1, A2M, LGR5, SERPINA1, LSM5, PCP4, OLFM4, KIF20A, SPARCL1, C3, MT1M, BCHE, PDZRN3, TSPYL5, C1QB, SLC24A3, CD320, H2AZ2, FCER1G, TIMP1, RAPSN, TMEM158, NAV2, PID1, TMT1A,
MAGEA3, HMGCS1, C1QA, SORD, SERPINF1, NMU, TYROBP, KCTD12, TFF3, CXCL9, ICMT, CLEC7A, ZW10, LYZ, SLC39A8, KCNJ2, ARID4A, DLK1, SQLE, HEY1, ELAPOR1, CCNB1, SFTPB, EPHX1, RAP2A,
NBL1, REEP1, KIF5B, AKR7A2, LDLRAD4, GBP1, RPIA, CTSH, CYP4B1, COL14A1, CNN3, RXYLT1, LGALS1, DMBT1, LGALS13, PRAME, TGFBI, MATN2, RNASE6, FN1, FBXO21, CRKL, NELL2, GANAB, HS2ST1,
GNB1, CD3D, MAP4K4, EFHD2, PRC1, SLCO1B3, GCLC, CD302, RNASE1, AHR, DPYSL3, CHN2, SFTPA2, NTRK2, ZFP36L1, KCND3, DEFA5, SLC4A4, CD163, IGFBP1, PTP4A2, IGFBP5, COL1A2, NUPR1, GREB1,
GZMA, MYH11, CFI, FOXM1, NRIP3, PRKCA, C7, MAOA, TGOLN2, PCCA, C2, PEG3, OVGP1, SOX11, CRTC3, ITGAE, OS9, PTN, OIP5, TGM2, QSOX1, BHLHE41, CPB1, CD93, PRUNE2,
S100A4, GPX2, RERE, TARDBP, CEP70, FADS1, ACAA1, CHST1, FZD6, ISOC1, CCNB2, DIRAS3, CYP2B6, CDC45, PKIA, CHI3L1, SRD5A1, CEP170, MSLN, LMNB1, NEK2, XK, PLBD1, LOC283683, REG1B,
PTDSS1, ACSL5, ACP3, ALOX5, ELOVL5, RGS1, SMYD2, PLXNA2, PIMREG, HS3ST1, PPM1H, LRIG1, CADM1, ALCAM, NPY, GIMAP5, AGL, PPP1R3C, FGL2, HSD11B1, NTS, MIA3, DAD1, MT1E, EXPH5,
FYB1, USP1, SLC7A8, MANSC1, PPP1R2, NELFCD, KRAS, GIMAP4, DCAF11, SRC, CMPK1, HS3ST3A1, GREM1, UBR7, ATP1A1, CENPF, SERPINI1, SCD, M6PR, NCAPD3, MAN1A2, MGP, TMED5, SLC26A2, MPZL2,
APOC1, SFTPD, LIN7C, ANPEP, NOTCH2, PRKDC, DDR2, CCL19, APOB, CCL2, ENC1, CSGALNACT1, RSBN1, SGCD, IDO1, ANKS1A, KIF18B, LPAR6, THAP12, RALGAPA1, SKP2, LRRC8B, TEX261, SMARCA1, NPM3,
CHMP4A, MYBL1, PLEKHB1, SPAG16, SYBU, CCSER2, SLC33A1, KDM1A, COL6A3, EMP2, TOMM34, IL1R1, ESYT1, DNMT1, REG1A, TRAPPC3, CAB39, PIP4K2A, PAPSS1, NKX3-1, INPP5A, ABHD2, MMP14, NCKAP1

Decreased expression (249):
PCNA, KLF6, CA2, DEFB1, THBS2, ATF3, DMTF1, TRIB3, ASS1, BMP2, CRYAB, ADM, DUSP5, RCAN1, HSPA1A, HSPB1, MAP7, EGR1, RBM47, HBD, MGLL, KRT14, UCHL1, CDKN1A, H2AC6,
GRB7, IFI44L, TRIM22, CITED2, LITAF, BLNK, GALNT14, GULP1, TFF1, ECM1, HSPA6, ACAA2, AREG, L1CAM, MICB, TMEM230, ISG20, DNTT, CD58, INAVA, CHGB, ZNF281, KRT17, RAB11FIP1, ME2,
TNIP1, CHMP5, MYO6, UGCG, MMP10, DSTN, ABHD17B, CASP2, PERP, CSNK1A1, ZMYM2, TNNT1, DUSP2, SULT1C2, EIF2S3, HTATIP2, H2AC25, HSPA8, TUBB2B, TUBB2A, IGF2BP3, BUD31, GARS1, KLF4, ELANE,
TCF4, ANXA3, MX1, INHBA, IFIT3, MAP1LC3B, OGA, PMAIP1, SELENOP, PFKFB3, SCGB2A2, PHLDA2, NAMPT, ACKR3, BAMBI, BAG1, GSTZ1, FBXW7, STOM, TUFT1, ATP6V1G1, S100P, GADD45A, GPX3, CXCL8,
DHRS7, CHEK1, S100A7, TRIP6, NREP, ZNF277, FAM222B, DNAJB9, RAB8B, RBPMS, AP1S1, IRF7, CASP10, CALB1, BBOX1, EXT1, CRABP2, ASNS, DAPK1, ZNF195, EDN1, SIK1, CLTB, CDA, PRTN3,
PAPPA, HBEGF, MTA1, TXNDC9, STK10, S100A14, KRT7, DNAJA1, GABARAPL1, TFPI2, TPD52L1, PRNP, PAPSS2, MUC5B, IFRD1, JUP, IL15, EHHADH, PLIN1, CAPZA2, RHOF, IER3, F2RL1, OPTN, GRB14,
TRIM16, CSNK2A1, SEMA3B, TNFAIP1, AZU1, RFTN1, NAPG, MNAT1, ARPC1B, ADA, CRK, CXCL12, PXDN, WSB1, NUTF2, CD37, KBTBD11, LRRN3, RAB9A, MVP, HMOX1, MAL, IER5, TFAP2C, ZNHIT1,
TNFRSF21, HBP1, WIPI1, TPM4, ITM2C, IFIT1, SCEL, NQO1, IFITM1, HACD1, BCL7A, PSG5, TOB1, THEMIS2, HSPD1, RAB1A, DKK1, ACTA2, NHERF1, TPM2, EPS8L2, PRPF3, ZNF3, CLTA, TNFRSF10B,
STX3, ELL2, EFHD1, OGDHL, WASHC4, RBCK1, FOSL1, OAS2, TRIM14, FMO1, TMEM140, KLF9, UBE2L6, CHD1, SLC2A5, KRT15, OASL, IGFBP6, ADAM10, ZKSCAN1, IFNGR1, CUX1, LIMA1, IL6R, IL32,
EIF3F, SLPI, CXCL2, SUCLA2, HOMER3, TYMS, SUGCT, TCAF1, RIT1, TSPAN3, IFT20, AOC1, ZMAT3, TRAM1, OGT, SLC38A1, EGR3, ABHD11, MCL1, MEAK7, ACTB, NXN, HTR2B, BPHL

Gene list: HKDC1
hexokinase domain containing 1.  (NCBI Entrez Gene Database, 80201)
Link: https://ncbi.nlm.nih.gov/gene/80201
